Megestrol_NCI-H2122
Homo sapiens, Harmonizome dataset Tahoe Therapeutics Tahoe 100M Perturbation Atlas

Megestrol perturbation in NCI-H2122 cell line (Tahoe Therapeutics)

Set type: drug perturbation
Association: gene-drug perturbation associations by differential expression of gene following drug perturbation
Measurement: gene expression by RNA-seq

Increased expression (100):
- PDE4D (phosphodiesterase 4D)
- ASPH (aspartate beta-hydroxylase)
- IGF2 (insulin like growth factor 2)
- HIVEP2 (HIVEP zinc finger 2)
- PITPNC1 (phosphatidylinositol transfer protein cytoplasmic 1)
- VIM (vimentin)
- DCBLD2 (discoidin, CUB and LCCL domain containing 2)
- NALF1 (NALCN channel auxiliary factor 1)
- PARP14 (poly(ADP-ribose) polymerase family member 14)
- PABPC1 (poly(A) binding protein cytoplasmic 1)
- INHBA (inhibin subunit beta A)
- FNDC3B (fibronectin type III domain containing 3B)
- RPS6 (ribosomal protein S6)
- IMMP2L (inner mitochondrial membrane peptidase subunit 2)
- ELL2 (elongation factor for RNA polymerase II 2)
- AKAP12 (A-kinase anchoring protein 12)
- RPS3 (ribosomal protein S3)
- ZBTB20 (zinc finger and BTB domain containing 20)
- NKD1 (NKD inhibitor of Wnt signaling pathway 1)
- KYNU (kynureninase)
- FN1 (fibronectin 1)
- SERPINE1 (serpin family E member 1)
- MYH9 (myosin heavy chain 9)
- BTBD9 (BTB domain containing 9)
- RBM39 (RNA binding motif protein 39)
- SLMAP (sarcolemma associated protein)
- HNRNPA2B1 (heterogeneous nuclear ribonucleoprotein A2/B1)
- RBM25 (RNA binding motif protein 25)
- ATXN1 (ataxin 1)
- TCF12 (transcription factor 12)
- CTNNA1 (catenin alpha 1)
- SEPTIN9 (septin 9)
- SLC38A2 (solute carrier family 38 member 2)
- TEAD1 (TEA domain transcription factor 1)
- JARID2 (jumonji and AT-rich interaction domain containing 2)
- IFIT2 (interferon induced protein with tetratricopeptide repeats 2)
- BPTF (bromodomain PHD finger transcription factor)
- PRKCA (protein kinase C alpha)
- HECTD1 (HECT domain E3 ubiquitin protein ligase 1)
- TJP1 (tight junction protein 1)
- FLNB (filamin B)
- COL6A3 (collagen type VI alpha 3 chain)
- ABL2 (ABL proto-oncogene 2, non-receptor tyrosine kinase)
- GAPDH (glyceraldehyde-3-phosphate dehydrogenase)
- DOCK5 (dedicator of cytokinesis 5)
- TRIO (trio Rho guanine nucleotide exchange factor)
- NAP1L1 (nucleosome assembly protein 1 like 1)
- RAB7A (RAB7A, member RAS oncogene family)
- IGF2BP2 (insulin like growth factor 2 mRNA binding protein 2)
- VMP1 (vacuole membrane protein 1)
- HIPK2 (homeodomain interacting protein kinase 2)
- PRRC2C (proline rich coiled-coil 2C)
- TLK1 (tousled like kinase 1)
- ANXA1 (annexin A1)
- ATP2B4 (ATPase plasma membrane Ca2+ transporting 4)
- SPTBN1 (spectrin beta, non-erythrocytic 1)
- STAT1 (signal transducer and activator of transcription 1)
- CHD1 (chromodomain helicase DNA binding protein 1)
- RSF1 (remodeling and spacing factor 1)
- ZSWIM6 (zinc finger SWIM-type containing 6)
- MAST4 (microtubule associated serine/threonine kinase family member 4)
- TFPI (tissue factor pathway inhibitor)
- TPI1 (triosephosphate isomerase 1)
- ATRX (ATRX chromatin remodeler)
- PKM (pyruvate kinase M1/2)
- TAS2R14 (taste 2 receptor member 14)
- IL6ST (interleukin 6 cytokine family signal transducer)
- HDAC9 (histone deacetylase 9)
- UGCG (UDP-glucose ceramide glucosyltransferase)
- RPS6KA3 (ribosomal protein S6 kinase A3)
- MAP1B (microtubule associated protein 1B)
- ROCK1 (Rho associated coiled-coil containing protein kinase 1)
- CUX1 (cut like homeobox 1)
- TTC17 (tetratricopeptide repeat domain 17)
- MYO5B (myosin VB)
- PGK1 (phosphoglycerate kinase 1)
- SUPT3H (SPT3 homolog, SAGA and STAGA complex component)
- ROBO2 (roundabout guidance receptor 2)
- MMAB (metabolism of cobalamin associated B)
- SP100 (SP100 nuclear body protein)
- GLIS3 (GLIS family zinc finger 3)
- CTNNB1 (catenin beta 1)
- ANKRD28 (ankyrin repeat domain 28)
- ASAP1 (ArfGAP with SH3 domain, ankyrin repeat and PH domain 1)
- SFPQ (splicing factor proline and glutamine rich)
- HLA-B (major histocompatibility complex, class I, B)
- CAB39 (calcium binding protein 39)
- PPP2R2A (protein phosphatase 2 regulatory subunit Balpha)
- NRIP1 (nuclear receptor interacting protein 1)
- WAC (WW domain containing adaptor with coiled-coil)
- FRMD4A (FERM domain containing 4A)
- SMAD3 (SMAD family member 3)
- MYOF (myoferlin)
- RPS12 (ribosomal protein S12)
- EFNA5 (ephrin A5)
- COG5 (component of oligomeric golgi complex 5)
- DIP2B (DIP2 acetate--CoA ligase B (putative))
- RTN4 (reticulon 4)
- BRIP1 (BRCA1 interacting DNA helicase 1)
- HLA-A (major histocompatibility complex, class I, A)

Decreased expression (100):
- LMO7 (LIM domain 7)
- ITGA2 (integrin subunit alpha 2)
- BACE2 (beta-secretase 2)
- LAMC2 (laminin subunit gamma 2)
- GRB10 (growth factor receptor bound protein 10)
- ATOSA (atos homolog A)
- LAMB3 (laminin subunit beta 3)
- CMIP (c-Maf inducing protein)
- RAB11FIP1 (RAB11 family interacting protein 1)
- SAMD4A (sterile alpha motif domain containing 4A)
- SVIL (supervillin)
- ATP2C2 (ATPase secretory pathway Ca2+ transporting 2)
- PLAUR (plasminogen activator, urokinase receptor)
- MUC16 (mucin 16, cell surface associated)
- MGAT5 (alpha-1,6-mannosylglycoprotein 6-beta-N-acetylglucosaminyltransferase)
- SMOC1 (SPARC related modular calcium binding 1)
- CAPN2 (calpain 2)
- IGF1R (insulin like growth factor 1 receptor)
- FTH1 (ferritin heavy chain 1)
- HSP90AA1 (heat shock protein 90 alpha family class A member 1)
- MDM2 (MDM2 proto-oncogene)
- CD55 (CD55 molecule (Cromer blood group))
- SEMA3C (semaphorin 3C)
- KLF5 (KLF transcription factor 5)
- MYO1E (myosin IE)
- ERO1A (endoplasmic reticulum oxidoreductase 1 alpha)
- MYO6 (myosin VI)
- TMEM165 (transmembrane protein 165)
- AFDN (afadin, adherens junction formation factor)
- BMAL2 (basic helix-loop-helix ARNT like 2)
- UBE2H (ubiquitin conjugating enzyme E2 H)
- RBM47 (RNA binding motif protein 47)
- ANXA2 (annexin A2)
- TPT1 (tumor protein, translationally-controlled 1)
- STEAP4 (STEAP4 metalloreductase)
- OXR1 (oxidation resistance 1)
- MRPS6 (mitochondrial ribosomal protein S6)
- PAN3 (poly(A) specific ribonuclease subunit PAN3)
- MCL1 (MCL1 apoptosis regulator, BCL2 family member)
- TJP2 (tight junction protein 2)
- SDCBP2 (syndecan binding protein 2)
- HSPA5 (heat shock protein family A (Hsp70) member 5)
- KRT17 (keratin 17)
- WDR26 (WD repeat domain 26)
- YME1L1 (YME1 like 1 ATPase)
- INPP4B (inositol polyphosphate-4-phosphatase type II B)
- AK1 (adenylate kinase 1)
- ZBTB43 (zinc finger and BTB domain containing 43)
- MEF2A (myocyte enhancer factor 2A)
- KTN1 (kinectin 1)
- GLUL (glutamate-ammonia ligase)
- ERBB3 (erb-b2 receptor tyrosine kinase 3)
- BZW1 (basic leucine zipper and W2 domains 1)
- CEACAM5 (CEA cell adhesion molecule 5)
- CATSPERB (catsper channel auxiliary subunit beta)
- ZFAND6 (zinc finger AN1-type containing 6)
- HNRNPU (heterogeneous nuclear ribonucleoprotein U)
- CEMIP (cell migration inducing hyaluronidase 1)
- POLR2A (RNA polymerase II subunit A)
- LGALS3 (galectin 3)
- AKAP13 (A-kinase anchoring protein 13)
- ANTXR2 (ANTXR cell adhesion molecule 2)
- EPS8 (EGFR pathway substrate 8, signaling adaptor)
- SLC24A3 (solute carrier family 24 member 3)
- WASL (WASP like actin nucleation promoting factor)
- SDC4 (syndecan 4)
- FOXO1 (forkhead box O1)
- PARD6B (par-6 family cell polarity regulator beta)
- JUP (junction plakoglobin)
- FOXP2 (forkhead box P2)
- LIMCH1 (LIM and calponin homology domains 1)
- F3 (coagulation factor III, tissue factor)
- SETX (senataxin)
- GNAQ (G protein subunit alpha q)
- CDK13 (cyclin dependent kinase 13)
- ANKRD36C (ankyrin repeat domain 36C)
- CDC73 (cell division cycle 73)
- ATP11A (ATPase phospholipid transporting 11A)
- HIVEP3 (HIVEP zinc finger 3)
- TAOK3 (TAO kinase 3)
- PTPRR (protein tyrosine phosphatase receptor type R)
- TC2N (tandem C2 domains, nuclear)
- SGMS2 (sphingomyelin synthase 2)
- PTPN12 (protein tyrosine phosphatase non-receptor type 12)
- CPEB3 (cytoplasmic polyadenylation element binding protein 3)
- GLG1 (golgi glycoprotein 1)
- NUMB (NUMB endocytic adaptor protein)
- EXT1 (exostosin glycosyltransferase 1)
- GOLGB1 (golgin B1)
- IRF6 (interferon regulatory factor 6)
- YBX3 (Y-box binding protein 3)
- USP3 (ubiquitin specific peptidase 3)
- PELI1 (pellino E3 ubiquitin protein ligase 1)
- FAM13A (family with sequence similarity 13 member A)
- ARFGEF1 (ARF guanine nucleotide exchange factor 1)
- PATJ (PATJ crumbs cell polarity complex component)
- RESF1 (retroelement silencing factor 1)
- CYP3A5 (cytochrome P450 family 3 subfamily A member 5)
- ACTN4 (actinin alpha 4)
- RAB10 (RAB10, member RAS oncogene family)
